Set: Global Changes Cholangiocytes Tgf-Beta GSE125577 1
Species: Homo sapiens
Database: Enrichr library RNAseq Automatic GEO Signatures Human
Study: GSE125577
Set type: genes differentially expressed between conditions of a GEO RNA-seq study

Up-regulated or higher (250):
AC013264.1, ACTA2, ACTG2, ACTN1, ADAM12, ADAM19, ADAMTS4, ADGRL4, AEBP1, AMIGO2, AMZ1, ANKLE2, ANOS1, ANXA8L1, APBB2, APCDD1L, ARHGAP22, ASB1, ATOSB, ATP13A2, AUTS2, BGN, BHLHE40, BPGM, CCN2,
CCND1, CDH11, CDH2, CDH4, CDKN2B, CDYL2, CEMIP2, CEP170, CGB8, CHST11, CHST6, CLDN14, CLEC18B, CLN8, CLTCL1, CMTM3, CNN1, COL10A1, COL4A1, COL4A2, COL5A1, COL7A1, COL8A2, COMP, CRLF1,
CSRNP1, CTPS1, DCBLD1, DGKI, DKK3, DRAXIN, DRP2, DSG2, DSP, DUSP3, DVL1, DYSF, E2F7, EDIL3, EGR2, ENC1, ETV5, FAM107B, FAP, FBLN5, FERMT1, FIBCD1, FLNB, FN1, FOXC2,
FOXS1, FSTL3, FZD8, GADD45B, GALNT10, GDF6, GDNF, GJA1, GPR68, GRB10, GREM1, GSTO1, HBEGF, HECW2, HHIP, HOXB2, HS3ST3A1, HYOU1, IER3, IGFBP3, IL11, INHBA, INHBE, ITGA2, ITGA3,
ITGA5, ITGB1, ITGB3, ITGBL1, ITPR3, ITPRIP, JUNB, KCNG1, KCNH1, KCNN4, KIAA1549L, KLF10, KRT34, LBH, LIF, LIMS2, LMO7, LOC102724560, LOX, LPXN, LRP12, LRRC15, LRRC17, LRRC8A, LTBP1,
LTBP2, MAFK, MARCHF4, MATN3, MCAM, MDFI, MEGF6, MET, MGLL, MICAL2, MLLT11, MLPH, MPRIP, MSN, MT2A, MYO10, NCF2, NEDD9, NEGR1, NES, NET1, NGEF, NIBAN2, NIPAL3, NMNAT2,
NOL4L, NOX4, NTM, NTN4, NUAK1, OPCML, P4HA3, PAPPA2, PCDH1, PCDH10, PCK2, PEA15, PI16, PIK3CD, PLAUR, PLEC, PLEK2, PLK3, PLP2, PLPP4, PMEPA1, PNP, PODXL, PPME1, PPP1R13L,
PSMD2, PTPRN, PVR, PXN, RALA, RBPJ, RFLNB, RNF152, ROBO4, S100A16, SACK1G, SCN9A, SCUBE3, SDC1, SEL1L3, SEMA7A, SERPINE1, SH2B3, SH3KBP1, SH3PXD2A, SIGLEC15, SIK1, SIPA1L3, SIRPA, SKIL,
SLC19A2, SLC20A1, SLC26A2, SLC29A1, SLC2A1, SLC38A5, SLC49A3, SLC6A6, SLC7A5, SMAD7, SMTN, SMURF2, SNAI1, SOX9, SPDL1, SPECC1, SPHK1, SPOCK1, SPP1, SPSB1, ST6GAL2, STC2, STX1A, SYNJ2, SYT7,
TAGLN, TBX3, TEK, TENM4, TGFB1, TGFBI, TGIF1, TIMP1, TIMP3, TNFRSF12A, TNS1, TP53I3, TPM1, TRIB1, TRIM62, UBASH3B, UCK2, ULK1, UNC5B, VCAN, VDR, VEPH1, VLDLR, WNT5B, XYLT1

Down-regulated or lower (250):
IL34 MEOX2 CCBE1 PAPLN PTK2B TFPI APOE ARHGAP20 CNTNAP1 KCND2 CAVIN2 PDGFD DCN CYBRD1 SPX CA11 AMOT PKDCC PTGER4 FMO2 EBF2 DTNA MEST TXNIP PBX1
PCDHGC3 ITM2B CA12 SLC40A1 TGFBR3 BCL2L11 TRIL ECM2 SERPINB9 PDGFRL WTAP C1QTNF1 PDZRN3 HSD11B1 SLC8B1 PPL SECTM1 OAS2 CXCL6 PAX9 ENOX1 TMEM26 B2M TNFRSF19 KLF9
CCN4 IRAK3 CXCL12 PLAAT4 C14orf132 CEMIP CNR1 IL4I1 FABP3 COL21A1 PDE5A ABCA9 COL14A1 TLE4 GPNMB NFKBIA KCNK2 ABCA6 PTN SPTLC3 DPP4 ADGRL3 SOD2 NAMPT PLXNC1
PLIN2 CTSK ITGB8 GPSM2 SVEP1 ANGPT1 MME NFKBIZ PDE7B PCDH18 GAS1 ISLR CCL2 STOM TSPAN11 MOXD1 S100A4 C1R COL3A1 PCYOX1 SH3BP5 TRIM47 CEBPD ADM COL8A1
PTGFR CXCL1 IL1R1 IFIT3 PLPP3 CSF1 ASIC1 DRAM1 G0S2 CYP7B1 SLIT2 THRB ENPP2 CLDN11 GBP1 DAPK1 BMPER MX2 DSEL CHI3L1 ADAMTS5 FBLN1 TBC1D8 LUM RERG
CITED2 SSBP2 APOL1 RARRES2 ARHGAP28 LPAR1 AKR1C2 SERPING1 FAM110B TNFRSF1B TMEM119 C1orf198 TRIM22 PAM BST2 MRGPRF CRABP2 GBP2 SERPINF1 CTSC LAMA4 VSIR QPRT SPRY1 PTPRG
MGST1 EDNRB LHFPL6 CSGALNACT1 LEPR NTN1 OLFML2A C7 GXYLT2 GPD2 PLCB1 COL4A6 PRKG2 IGFBP6 SPATA13 CCL7 RUNX1T1 SAMHD1 MAN1A1 SVIL SMAD3 C1RL TNFAIP3 NEFM SLC43A3
IFITM1 EYA4 MYH10 EPSTI1 ADD3 KITLG GUCY1B1 LOXL4 CYP1B1 SEMA3D ACO1 TRANK1 NFIB MGP HGF TNFAIP2 LGALS3 LSS SFRP1 COL5A3 SELENBP1 TMT1A FAIM2 CXCL2 DENND2A
CFH CPA4 C4A CD302 LAMB3 CXCL3 TMTC1 ADA ICOSLG PTX3 PDGFRA MAP3K8 CXCL5 PLEKHA4 AKR1C3 SDC4 EPB41L2 CAMK2D CTSO ALDH3A2 SLC12A8 SOCS5 VCAM1 EPHX1 DCHS1
COL4A5 INKA2 PCDH7 CFB MAFB CRISPLD2 TJP2 AKR1C1 GSTM2 PTGDS C1S FAM13C MR1 C3 PIM1 SYTL2 BDKRB2 GALNT5 CH507-9B2.1 FGF7 AKR1B1 SLC39A8 PEG10 PDE1A PLEKHG4
